Organism: Homo sapiens
Source: Enrichr library Old CMAP
Set type: genes differentially expressed after treatment with a drug or compound
Resource: http://www.broadinstitute.org/cmap/

Up-regulated or higher (100):
- ACADS (acyl-CoA dehydrogenase short chain)
- ADCK2 (aarF domain containing kinase 2)
- AFF1 (ALF transcription elongation factor 1)
- AGAP2 (ArfGAP with GTPase domain, ankyrin repeat and PH domain 2)
- ANGPT1 (angiopoietin 1)
- APC (APC regulator of Wnt signaling pathway)
- AR (androgen receptor)
- ASPSCR1 (ASPSCR1 tether for SLC2A4, UBX domain containing)
- ATP6V0A2 (ATPase H+ transporting V0 subunit a2)
- B9D1 (B9 domain containing 1)
- BIRC7 (baculoviral IAP repeat containing 7)
- BMP4 (bone morphogenetic protein 4)
- BMP7 (bone morphogenetic protein 7)
- CACFD1 (calcium channel flower domain containing 1)
- CACNB1 (calcium voltage-gated channel auxiliary subunit beta 1)
- CAMSAP1 (calmodulin regulated spectrin associated protein 1)
- CDC14B (cell division cycle 14B)
- CEP295 (centrosomal protein 295)
- CHST5 (carbohydrate sulfotransferase 5)
- COMMD4 (COMM domain containing 4)
- CRYBG2 (crystallin beta-gamma domain containing 2)
- CYP2B7P (cytochrome P450 family 2 subfamily B member 7, pseudogene)
- DBNDD1 (dysbindin domain containing 1)
- DDX3Y (DEAD-box helicase 3 Y-linked)
- DGCR8 (DGCR8 microprocessor complex subunit)
- DMPK (DM1 protein kinase)
- DTNA (dystrobrevin alpha)
- EFNB1 (ephrin B1)
- ELL (elongation factor for RNA polymerase II)
- ENTPD1 (ectonucleoside triphosphate diphosphohydrolase 1)
- EPS8L1 (EPS8 signaling adaptor L1)
- ETV6 (ETS variant transcription factor 6)
- EXOSC1 (exosome component 1)
- FABP7 (fatty acid binding protein 7)
- FAS (Fas cell surface death receptor)
- FBXW4P1 (F-box and WD repeat domain containing 4 pseudogene 1)
- FSCN3 (fascin actin-bundling protein 3)
- GLB1L (galactosidase beta 1 like)
- GPLD1 (glycosylphosphatidylinositol specific phospholipase D1)
- GPR161 (G protein-coupled receptor 161)
- GSTA1 (glutathione S-transferase alpha 1)
- GSTCD (glutathione S-transferase C-terminal domain containing)
- H2BC3 (H2B clustered histone 3)
- HTR1F (5-hydroxytryptamine receptor 1F)
- IFT27 (intraflagellar transport 27)
- IGHG1 (immunoglobulin heavy constant gamma 1 (G1m marker))
- ITGB8 (integrin subunit beta 8)
- LIG3 (DNA ligase 3)
- LINC03124 (long independently transcribed non-coding RNA 3124)
- LPIN1 (lipin 1)
- MAPK11 (mitogen-activated protein kinase 11)
- MCF2L (MCF.2 cell line derived transforming sequence like)
- MST1 (macrophage stimulating 1)
- MYF5 (myogenic factor 5)
- NCALD (neurocalcin delta)
- NF1 (neurofibromin 1)
- NFKB2 (nuclear factor kappa B subunit 2)
- NPC1 (NPC intracellular cholesterol transporter 1)
- NPFF (neuropeptide FF-amide peptide precursor)
- NR0B1 (nuclear receptor subfamily 0 group B member 1)
- NRG2 (neuregulin 2)
- NTRK2 (neurotrophic receptor tyrosine kinase 2)
- ODAD2 (outer dynein arm docking complex subunit 2)
- PACC1 (proton activated chloride channel 1)
- PCDH17 (protocadherin 17)
- PDE11A (phosphodiesterase 11A)
- PITX2 (paired like homeodomain 2)
- PRELID3A (PRELI domain containing 3A)
- PRSS8 (serine protease 8)
- PTCH1 (patched 1)
- PTPRU (protein tyrosine phosphatase receptor type U)
- RABGAP1 (RAB GTPase activating protein 1)
- RBM26 (RNA binding motif protein 26)
- RFPL3S (RFPL3 antisense)
- RIMS2 (regulating synaptic membrane exocytosis 2)
- RMND5A (required for meiotic nuclear division 5 homolog A)
- RRP12 (ribosomal RNA processing 12 homolog)
- SARM1 (sterile alpha and TIR motif containing 1)
- SEC14L5 (SEC14 like lipid binding 5)
- SFI1 (SFI1 centrin binding protein)
- SH3TC1 (SH3 domain and tetratricopeptide repeats 1)
- SLA (Src like adaptor)
- SLC2A11 (solute carrier family 2 member 11)
- SLCO5A1 (solute carrier organic anion transporter family member 5A1)
- SNTB1 (syntrophin beta 1)
- SNX13 (sorting nexin 13)
- SPRED2 (sprouty related EVH1 domain containing 2)
- SULT2B1 (sulfotransferase family 2B member 1)
- SYT5 (synaptotagmin 5)
- TAS2R1 (taste 2 receptor member 1)
- TFCP2L1 (transcription factor CP2 like 1)
- TNFRSF13B (TNF receptor superfamily member 13B)
- TNFRSF25 (TNF receptor superfamily member 25)
- TNS1 (tensin 1)
- USP5 (ubiquitin specific peptidase 5)
- VASH1 (vasohibin 1)
- VAX2 (ventral anterior homeobox 2)
- ZFP64 (ZFP64 zinc finger protein)
- ZMAT5 (zinc finger matrin-type 5)
- ZNF613 (zinc finger protein 613)

Down-regulated or lower (100):
- OR2F1 (olfactory receptor family 2 subfamily F member 1)
- SLC9A2 (solute carrier family 9 member A2)
- RBFOX1 (RNA binding fox-1 homolog 1)
- ZNF268 (zinc finger protein 268)
- LY6D (lymphocyte antigen 6 family member D)
- LINC01711 (long independently transcribed non-coding RNA 1711)
- COX6A2 (cytochrome c oxidase subunit 6A2)
- LOC171220
- SCGB2A1 (secretoglobin family 2A member 1)
- LENEP (lens epithelial protein)
- CD79B (CD79b molecule)
- KLHL28 (kelch like family member 28)
- KDM8 (lysine demethylase 8 (putative))
- NACA2 (nascent polypeptide associated complex subunit alpha 2)
- C3AR1 (complement C3a receptor 1)
- RFPL3 (ret finger protein like 3)
- PLPPR4 (phospholipid phosphatase related 4)
- ZIC3 (Zic family zinc finger 3)
- LOC729164
- SEMA4D (semaphorin 4D)
- CLDN11 (claudin 11)
- PTGS2 (prostaglandin-endoperoxide synthase 2)
- LOC100134017
- TUBA4B (tubulin alpha 4b)
- NOL4 (nucleolar protein 4)
- REM1 (RRAD and GEM like GTPase 1)
- B3GAT1 (beta-1,3-glucuronyltransferase 1)
- MYOZ3 (myozenin 3)
- KANSL3 (KAT8 regulatory NSL complex subunit 3)
- LTC4S (leukotriene C4 synthase)
- ZNF32 (zinc finger protein 32)
- NPFFR1 (neuropeptide FF receptor 1)
- CCZ1 (CCZ1 vacuolar protein trafficking and biogenesis associated)
- ARR3 (arrestin 3)
- PTPN7 (protein tyrosine phosphatase non-receptor type 7)
- SMR3A (submaxillary gland androgen regulated protein 3A)
- CLDN17 (claudin 17)
- LPAR4 (lysophosphatidic acid receptor 4)
- WDR62 (WD repeat domain 62)
- ZNF280A (zinc finger protein 280A)
- SLC34A2 (solute carrier family 34 member 2)
- BAGE (B melanoma antigen)
- PIGZ (phosphatidylinositol glycan anchor biosynthesis class Z (Gwada blood group))
- STMN4 (stathmin 4)
- LIME1 (Lck interacting transmembrane adaptor 1)
- ASTN1 (astrotactin 1)
- OR12D2 (olfactory receptor family 12 subfamily D member 2)
- STRA6 (signaling receptor and transporter of retinol STRA6)
- OLFML2A (olfactomedin like 2A)
- ATP1A3 (ATPase Na+/K+ transporting subunit alpha 3)
- HSPB6 (heat shock protein family B (small) member 6)
- GEMIN8 (gem nuclear organelle associated protein 8)
- WDR25 (WD repeat domain 25)
- ZNF747 (zinc finger protein 747)
- BMP15 (bone morphogenetic protein 15)
- CAMKMT (calmodulin-lysine N-methyltransferase)
- AKAP5 (A-kinase anchoring protein 5)
- IL36RN (interleukin 36 receptor antagonist)
- CAPN15 (calpain 15)
- BTF3P11 (basic transcription factor 3 pseudogene 11)
- TUT1 (terminal uridylyl transferase 1, U6 snRNA-specific)
- KLF1 (KLF transcription factor 1)
- TCEAL2 (transcription elongation factor A like 2)
- SLN (sarcolipin)
- TRMT44 (tRNA methyltransferase 44 homolog)
- NNAT (neuronatin)
- TM4SF5 (transmembrane 4 L six family member 5)
- ASPHD1 (aspartate beta-hydroxylase domain containing 1)
- CDHR2 (cadherin related family member 2)
- EYA3 (EYA transcriptional coactivator and phosphatase 3)
- SPINK2 (serine peptidase inhibitor Kazal type 2)
- DNM3 (dynamin 3)
- MGP (matrix Gla protein)
- SETD1A (SET domain containing 1A, histone lysine methyltransferase)
- LILRA4 (leukocyte immunoglobulin like receptor A4)
- STAB2 (stabilin 2)
- GRPR (gastrin releasing peptide receptor)
- NPPB (natriuretic peptide B)
- ATP8B2 (ATPase phospholipid transporting 8B2)
- XRCC3 (X-ray repair cross complementing 3)
- ANKRD7 (ankyrin repeat domain 7)
- ACE (angiotensin I converting enzyme)
- TSPAN2 (tetraspanin 2)
- P2RY1 (purinergic receptor P2Y1)
- FBRS (fibrosin)
- NIPAL2 (NIPA like domain containing 2)
- OSBP2 (oxysterol binding protein 2)
- PEX5L (peroxisomal biogenesis factor 5 like)
- CLCN6 (Cl-/H+ antiporter 6)
- ZNF574 (zinc finger protein 574)
- FURIN (furin, paired basic amino acid cleaving enzyme)
- MRPS18C (mitochondrial ribosomal protein S18C)
- GRTP1 (growth hormone regulated TBC protein 1)
- LRRK1 (leucine rich repeat kinase 1)
- PCDH12 (protocadherin 12)
- IRF2BP1 (interferon regulatory factor 2 binding protein 1)
- ADAM23 (ADAM metallopeptidase domain 23)
- CD34 (CD34 molecule)
- IFT140 (intraflagellar transport 140)
- CASP5 (caspase 5)

Gene list: co-dergocrine mesilate-4071
